Organism: Mus musculus (genes given as human orthologs)
Source: ChEA3 benchmark signatures
Content: genes that go down after a single transcription factor is knocked out, knocked down or overexpressed (GEO study)

Genes (300):
ACTA1, ACTC1, ADAMTS20, ADSS2, AGTR2, ALAD, ALDH1A1, ALPL, AMPD2, ANKRD50, ARF1, ARF4, ARF5, ARHGDIA, ASPN, ATP10D, ATP5PD, ATP6V0C, BAMBI, BANF1, BCAP31, BGN, BSG, BUD31, CADM1,
CALM2, CALR, CALU, CAP1, CCDC80, CCP110, CD276, CD81, CDKN1C, CDO1, CFAP36, CFDP1, CGREF1, CKAP4, CLEC11A, CLPTM1L, CNN2, COL11A1, COL11A2, COL16A1, COL1A1, COL1A2, COL2A1, COL3A1, COL5A1,
COL5A2, COL6A1, COL6A2, COL6A3, COL9A1, COPB2, COPZ2, COX6A1, COX7A2, COXFA4, CPE, CREB3L1, CRTAP, CSDE1, CTDSP1, CTHRC1, CTSK, DAD1, DAP, DCN, DDOST, DDX3X, DEUP1, DLK1, DMAC1,
DMP1, DNM1, DSEL, DYNLRB2, EFHD2, EIF3F, ELN, ELOVL5, ERO1A, ETFA, FAT1, FBLN5, FKBP10, FKBP7, FKBP9, FN1, FYRD1, GLO1, GNAI2, GNB1, GPC3, GPX8, GSN, GSTM5, GSTP1,
GTF2E2, GXYLT2, H19, H2AX, HEXA, HSP90AA1, HSP90AB1, HSP90B1, HSPA8, HSPD1, HSPE1, HSPH1, HYCC1, IARS1, IBSP, IFITM5, IFT22, IGF1, IGF2, IGFBP3, IMPDH2, IRX3, ISLR, ISYNA1, ITM2A,
ITM2B, KAZALD1, KCNK6, KDELR3, KERA, KLF4, LAPTM4A, LDHA, LHX8, LOX, LOXL1, LRRC23, LUM, MANF, MARCHF8, MDH2, MDK, MEF2C, MEST, MFAP4, MMP2, MORF4L1, MORF4L2, MRPL24, MTCH1,
MYB, MYH3, MYL1, MYL11, NACA, NAE1, NDN, NDUFA3, NDUFB11, NDUFS2, NNT, NOP10, NPC2, NPTN, NUDC, OAT, OGN, OLFML3, OMD, OSTC, P3H3, P3H4, P4HA1, P4HA2, P4HB,
PANX3, PBDC1, PCOLCE, PCP4, PCSK6, PDGFRL, PDIA3, PDIA6, PEBP1, PEG3, PFN1, PGM5, PHPT1, PKDCC, PLAGL1, PLOD2, PLS3, PMP22, PPIB, PPIC, PPM1G, PRPF8, PRSS22, PRSS35, PSMB7,
PTH1R, PTMA, PYCR1, RABAC1, RACK1, RCN1, RCN2, RCN3, RDX, REEP5, RPL14, RPL15, RPL19, RPL26, RPL36AL, RPL38, RPL4, RPL7A, RPLP0, RPLP1, RPLP2, RPN1, RPN2, RPS19, RPS25,
RPS27L, RPS9, RRBP1, RUVBL2, SAR1A, SAR1B, SATB2, SEC22B, SEC23A, SEC31A, SELENOP, SERP1, SERPINE2, SERPINF1, SERPINH1, SFRP1, SFRP2, SGMS2, SH3PXD2A, SHOX2, SLC8A3, SMIM14, SNHG6, SNORD47, SNRNP27,
SNX3, SP7, SPARC, SPCS1, SPCS2, SPP1, SRM, SRSF1, SRSF5, SSR2, SSR3, SUMO2, SURF4, TCEA1, TCP1, TENT5A, TIA1, TMED2, TMED9, TMEM107, TMEM119, TMEM132A, TMEM176B, TMEM263, TMEM41A,
TNN, TNNC1, TNNC2, TPI1, TPPP3, TRRAP, TSPAN3, TUBA1B, TWIST1, TXNDC5, UBA52, UBC, UQCRC1, UQCRFS1, UQCRH, USO1, VASN, VCP, VDAC1, VIM, VKORC1, XIST, YIPF5, YWHAE, ZFHX4

Experiment: PAX3 KNOCKIN MOUSE GSE11400 CREEDSID GENE 625 DOWN
